Silenced gene: NCOA7
Species: Homo sapiens
Database: CM4AI KOLF21J CRISPRi Gene Perturbation Atlas, Harmonizome

Up-regulated genes (207):
AADACL3, ABCC12, ABCG5, ABHD16A, ACTB, ACY3, ADCY9, ADM2, ADTRP, AKR7A2, ALDH3A1, ANGPTL6, APOBEC4, ARMCX5-GPRASP2, ATOH8, BLACAT1, BNIP3L, BPIFB1, BRD8, BRINP1, C11orf86, C15orf62, C1orf162, C22orf42, C6orf58,
CACNG3, CALML6, CAMK1, CASQ1, CCKBR, CD19, CDCP2, CDHR5, CDK3, CDKL3, CDKN2B, CERKL, CERS3, CFHR3, CGAS, CITED2, CLEC4D, CLEC4E, CLEC5A, CLMN, CLNK, CLUL1, CMC4, CMPK2, CORIN,
CSAG1, CTAGE9, CXCL16, DBH, DEFB109B, DGCR6, DHRS12, DIRAS2, DMTN, DOK7, DUSP29, ENTHD1, ENTPD8, EPCIP, EPPIN, ERFE, F5, FAM240A, FOXP3, FRG2C, FSCN2, GAB2, GAD2, GAGE12F, GATA3,
GCGR, GDF9, GFRA4, GJD2, GLUD2, GNB3, GNLY, GNRH2, GRAPL, GRP, H2BC17, HDDC3, HES7, HMGB4, HNF4A, HSD17B14, IFFO1, IL16, IRS4, ITGAX, KCNN4, KIF4B, KLK12, KLRF1, KLRK1,
KRT86, LBHD1, LCN1, LPO, LRRC10B, LRRTM3, MAGEB3, MAOB, MAPK6, MARK1, MISP, MMP10, MOSPD3, MRGPRX2, MS4A4E, MSH4, MUC3A, MYBPC1, MYL7, MYO1A, MYO7B, MYOC, NBPF11, NCAN, NDRG1,
NDUFV1, NOTUM, NRROS, OLIG2, PADI6, PARP3, PATE2, PCBD1, PCDHA7, PDCD1, PDE1A, PEX12, PKP1, PLA2G4B, PLEKHS1, PLPP4, PNMA6F, PNOC, PODN, PPEF2, PPIH, PRG4, PRND, PRPF6, PRSS53,
PRSS57, PSD4, PSORS1C1, PTMS, PTP4A1, PTPN21, RAET1E, RANBP6, RASD1, RBBP8NL, RBP4, RHEX, ROPN1B, RPS25, RRAD, SLC13A1, SLC51B, SLC6A2, SLU7, SMIM17, SNX29, SP9, SPATS1, SPDYC, SPDYE16,
SRD5A2, ST6GALNAC1, TAF9B, TBC1D26, TBC1D3I, TBX10, TEKT2, TET2, TIA1, TIGD2, TLCD3A, TLR2, TLR8, TMEM87A, TOR1A, TPTE2, UBE2F, UMOD, UNC80, UPB1, URAD, VIT, WDR87, WFDC9, WNT8B,
XPNPEP2, YDJC, ZAR1, ZNF334, ZNF616, ZNF726, ZSCAN4
